Organism: Homo sapiens
Source: Enrichr library LINCS L1000 Chem Pert
Set type: genes differentially expressed after treatment with a drug or compound
Resource: https://clue.io/

Up-regulated or higher (73):
UBAP2L MSX1 MARCKS CYP2R1 ERBIN NOS2 VWA7 PKLR NPM1 APOE ZC3H7B XK TBC1D1 ANKRD34C RAD50 F3 ITCH HEXB RREB1 ETV2 DYNC1LI2 LAP3 LONP2 ARMC6 UBQLN2
IDH3B AP2S1 APMAP VCAM1 KCNMA1 TMEM106C SPACA9 PKP3 NPM3 NPR3 ECPAS RENBP JUN SERPINB3 RABL6 TAF4 EI24 NOTCH2 C6orf62 PLXNB1 TNFAIP8 HTR5A CDC40 NOP14-AS1 ESR1
DDX28 LOX ATP6V0A2 CNOT1 KIAA0319L NOX4 EDEM3 CACNG4 RPA1 GDI2 ABI2 FAAP100 LST1 MPIG6B RTN3 PLCE1 CACNG5 WASHC3 ZNF329 SLC29A1 DSTNP2 CCND3 CCKAR

Down-regulated or lower (100):
- AARSD1 (alanyl-tRNA synthetase domain containing 1)
- AASDHPPT (aminoadipate-semialdehyde dehydrogenase-phosphopantetheinyl transferase)
- ACAN (aggrecan)
- ACSBG1 (acyl-CoA synthetase bubblegum family member 1)
- ALPK3 (alpha kinase 3)
- ALX3 (ALX homeobox 3)
- AMACR (alpha-methylacyl-CoA racemase)
- AMZ2 (archaelysin family metallopeptidase 2)
- AP3S2 (adaptor related protein complex 3 subunit sigma 2)
- ARHGAP25 (Rho GTPase activating protein 25)
- ARHGAP35 (Rho GTPase activating protein 35)
- ARL3 (ARF like GTPase 3)
- ARPP19 (cAMP regulated phosphoprotein 19)
- ASAP3 (ArfGAP with SH3 domain, ankyrin repeat and PH domain 3)
- ASMT (acetylserotonin O-methyltransferase)
- ASS1 (argininosuccinate synthase 1)
- ATRX (ATRX chromatin remodeler)
- ATXN7L1 (ataxin 7 like 1)
- AURKA (aurora kinase A)
- BABAM2 (BRISC and BRCA1 A complex member 2)
- BAD (BCL2 associated agonist of cell death)
- BHLHE40 (basic helix-loop-helix family member e40)
- C2 (complement C2)
- C2CD2 (C2 calcium dependent domain containing 2)
- C6 (complement C6)
- CALHM2 (calcium homeostasis modulator family member 2)
- CAPNS1 (calpain small subunit 1)
- CAPRIN1 (cell cycle associated protein 1)
- CCL18 (C-C motif chemokine ligand 18)
- CCL19 (C-C motif chemokine ligand 19)
- CD33 (CD33 molecule)
- CD86 (CD86 molecule)
- CEACAM5 (CEA cell adhesion molecule 5)
- CEP43 (centrosomal protein 43)
- CETN3 (centrin 3)
- CFAP410 (cilia and flagella associated protein 410)
- CHD9 (chromodomain helicase DNA binding protein 9)
- CLASP2 (cytoplasmic linker associated protein 2)
- CLDN18 (claudin 18)
- COMMD4 (COMM domain containing 4)
- COPB2 (coat protein complex I subunit beta 2)
- CPOX (coproporphyrinogen oxidase)
- CROCCP3 (CROCC pseudogene 3)
- CSNK2A1 (casein kinase 2 alpha 1)
- CTAG2 (cancer/testis antigen 2)
- CTNNA1 (catenin alpha 1)
- CYLD (CYLD lysine 63 deubiquitinase)
- CYP1A1 (cytochrome P450 family 1 subfamily A member 1)
- DAXX (death domain associated protein)
- DCK (deoxycytidine kinase)
- DENR (density regulated re-initiation and release factor)
- EFNA4 (ephrin A4)
- EHBP1 (EH domain binding protein 1)
- EIF1 (eukaryotic translation initiation factor 1)
- EIF1AX (eukaryotic translation initiation factor 1A X-linked)
- EIF2B3 (eukaryotic translation initiation factor 2B subunit gamma)
- ELAVL1 (ELAV like RNA binding protein 1)
- ELF4 (E74 like ETS transcription factor 4)
- EMC9 (ER membrane protein complex subunit 9)
- EPHB1 (EPH receptor B1)
- ERAP1 (endoplasmic reticulum aminopeptidase 1)
- EVX1 (even-skipped homeobox 1)
- FASTKD2 (FASTK mitochondrial RNA regulator 2)
- FBXO11 (F-box protein 11)
- FHL1 (four and a half LIM domains 1)
- FN1 (fibronectin 1)
- FOXG1 (forkhead box G1)
- FOXK2 (forkhead box K2)
- FXR2 (FMR1 autosomal homolog 2)
- GABBR1 (gamma-aminobutyric acid type B receptor subunit 1)
- GALNT6 (polypeptide N-acetylgalactosaminyltransferase 6)
- GATA3 (GATA binding protein 3)
- GPR161 (G protein-coupled receptor 161)
- GRB14 (growth factor receptor bound protein 14)
- H2BC8 (H2B clustered histone 8)
- HDAC6 (histone deacetylase 6)
- IARS2 (isoleucyl-tRNA synthetase 2, mitochondrial)
- IDH2 (isocitrate dehydrogenase (NADP(+)) 2)
- IFT74 (intraflagellar transport 74)
- ILRUN (inflammation and lipid regulator with UBA-like and NBR1-like domains)
- KNL1 (kinetochore scaffold 1)
- LINC00574 (long independently transcribed non-coding RNA 574)
- LINC01565 (long independently transcribed non-coding RNA 1565)
- MISP (mitotic spindle positioning)
- NHLRC2 (NHL repeat containing 2)
- NIPSNAP1 (nipsnap homolog 1)
- NRIP1 (nuclear receptor interacting protein 1)
- NUP133 (nucleoporin 133)
- PLA2G4A (phospholipase A2 group IVA)
- RECK (reversion inducing cysteine rich protein with kazal motifs)
- SEC63 (SEC63 protein translocation regulator)
- SOCS2 (suppressor of cytokine signaling 2)
- STX4 (syntaxin 4)
- STXBP2 (syntaxin binding protein 2)
- TCERG1 (transcription elongation regulator 1)
- TEDC2 (tubulin epsilon and delta complex 2)
- TLE1 (TLE family member 1, transcriptional corepressor)
- TXNL4B (thioredoxin like 4B)
- ZNF862 (zinc finger protein 862)
- ZSCAN2 (zinc finger and SCAN domain containing 2)

Gene set: CPC003 PC3 24H-hoechst  33342 (cell permeable) (bisbenzimide)-10.0
